Organism: Homo sapiens
Source: Enrichr library LINCS L1000 Chem Pert
Set type: genes differentially expressed after treatment with a drug or compound
Resource: https://clue.io/

Up-regulated or higher (49):
- TCF12 (transcription factor 12)
- ABCA6 (ATP binding cassette subfamily A member 6)
- FAM13B (family with sequence similarity 13 member B)
- IGFBP1 (insulin like growth factor binding protein 1)
- GREM2 (gremlin 2, DAN family BMP antagonist)
- STK10 (serine/threonine kinase 10)
- ABCE1 (ATP binding cassette subfamily E member 1)
- TMT1A (thiol methyltransferase 1A)
- RRP8 (ribosomal RNA processing 8)
- KRT31 (keratin 31)
- PPP2R5D (protein phosphatase 2 regulatory subunit B'delta)
- PPFIBP2 (PPFIB scaffold protein 2)
- DDX31 (DEAD-box helicase 31)
- CD81 (CD81 molecule)
- CDC14A (cell division cycle 14A)
- LAMB4 (laminin subunit beta 4)
- ATXN1 (ataxin 1)
- PPIA (peptidylprolyl isomerase A)
- ASIC2 (acid sensing ion channel subunit 2)
- CYP2W1 (cytochrome P450 family 2 subfamily W member 1)
- TRIM13 (tripartite motif containing 13)
- B9D2 (B9 domain containing 2)
- KLK13 (kallikrein related peptidase 13)
- CBLL1 (Cbl proto-oncogene like 1)
- CEP76 (centrosomal protein 76)
- ASRGL1 (asparaginase and isoaspartyl peptidase 1)
- GULP1 (GULP PTB domain containing engulfment adaptor 1)
- IGF2BP2 (insulin like growth factor 2 mRNA binding protein 2)
- CEP85 (centrosomal protein 85)
- SLC26A1 (solute carrier family 26 member 1)
- ADH5 (alcohol dehydrogenase 5 (class III), chi polypeptide)
- ERLIN1 (ER lipid raft associated 1)
- ABCA5 (ATP binding cassette subfamily A member 5)
- SNCA (synuclein alpha)
- HNRNPA3 (heterogeneous nuclear ribonucleoprotein A3)
- ERG28 (ergosterol biosynthesis 28 homolog)
- CDHR1 (cadherin related family member 1)
- C11orf71 (chromosome 11 open reading frame 71)
- ZNF83 (zinc finger protein 83)
- DCAF10 (DDB1 and CUL4 associated factor 10)
- OPRM1 (opioid receptor mu 1)
- PRKCI (protein kinase C iota)
- CACNA1I (calcium voltage-gated channel subunit alpha1 I)
- SLC27A3 (solute carrier family 27 member 3)
- APEH (acylaminoacyl-peptide hydrolase)
- CCL25 (C-C motif chemokine ligand 25)
- BTF3P11 (basic transcription factor 3 pseudogene 11)
- CTRB2 (chymotrypsinogen B2)
- CLN5 (CLN5 lysosomal BMP synthase)

Down-regulated or lower (23):
DAXX, DNAJC1, APOC4, ANKRA2, ALDOA, STAT5B, ASGR2, CADM4, COL18A1, CES3, DNASE1L1, DKC1, ACTB, MRM2, ARL1, DR1, EIF4G1, CLINT1, DENR, CLEC1B, ALDH9A1, ASPN, CSNK1A1

Gene set: CPC010 MCF7 24H-BRD-K46645809-10.0
